# CPC006 A673 6H-tw 37-10.0

Organism: Homo sapiens
Source: Enrichr library LINCS L1000 Chem Pert
Set type: genes differentially expressed after treatment with a drug or compound
Resource: https://clue.io/

Up-regulated or higher (107):
- AASS (aminoadipate-semialdehyde synthase)
- ABCA4 (ATP binding cassette subfamily A member 4)
- ADAM20 (ADAM metallopeptidase domain 20)
- ADCY2 (adenylate cyclase 2)
- ADH5 (alcohol dehydrogenase 5 (class III), chi polypeptide)
- ADRB2 (adrenoceptor beta 2)
- AKR1B1 (aldo-keto reductase family 1 member B)
- AKR1C3 (aldo-keto reductase family 1 member C3)
- ANO10 (anoctamin 10)
- APC (APC regulator of Wnt signaling pathway)
- APC2 (APC regulator of Wnt signaling pathway 2)
- APOE (apolipoprotein E)
- ARHGAP33 (Rho GTPase activating protein 33)
- ARHGAP35 (Rho GTPase activating protein 35)
- ATP11A (ATPase phospholipid transporting 11A)
- BBIP1 (BBSome interacting protein 1)
- BCLAF1 (BCL2 associated transcription factor 1)
- BIRC2 (baculoviral IAP repeat containing 2)
- BTD (biotinidase)
- BTN3A2 (butyrophilin subfamily 3 member A2)
- C19orf53 (chromosome 19 open reading frame 53)
- C1orf56 (chromosome 1 open reading frame 56)
- C6orf15 (chromosome 6 open reading frame 15)
- CAMK2G (calcium/calmodulin dependent protein kinase II gamma)
- CASC3 (CASC3 exon junction complex subunit)
- CCL25 (C-C motif chemokine ligand 25)
- CD4 (CD4 molecule)
- CD44 (CD44 molecule (IN blood group))
- CD47 (CD47 molecule)
- CDC40 (cell division cycle 40)
- CDC42EP1 (CDC42 effector protein 1)
- CEP170 (centrosomal protein 170)
- CEP57 (centrosomal protein 57)
- CEP76 (centrosomal protein 76)
- CEP83 (centrosomal protein 83)
- CEP97 (centrosomal protein 97)
- CFAP298 (cilia and flagella associated protein 298)
- CHD4 (chromodomain helicase DNA binding protein 4)
- CILP (cartilage intermediate layer protein)
- CLCN4 (Cl-/H+ antiporter 4)
- CNPPD1 (cyclin Pas1/PHO80 domain containing 1)
- CNTN1 (contactin 1)
- COL11A2 (collagen type XI alpha 2 chain)
- COX7C (cytochrome c oxidase subunit 7C)
- CPA2 (carboxypeptidase A2)
- CREBBP (CREB binding lysine acetyltransferase)
- CSNK2A1 (casein kinase 2 alpha 1)
- CTRL (chymotrypsin like)
- DCK (deoxycytidine kinase)
- DDX28 (DEAD-box helicase 28)
- DNAJC9 (DnaJ heat shock protein family (Hsp40) member C9)
- DPY19L2P2 (DPY19L2 pseudogene 2)
- EDEM2 (ER degradation enhancing alpha-mannosidase like protein 2)
- EN1 (engrailed homeobox 1)
- ENSA (endosulfine alpha)
- EPS8L2 (EPS8 signaling adaptor L2)
- ERAL1 (Era like 12S mitochondrial rRNA chaperone 1)
- ETHE1 (ETHE1 persulfide dioxygenase)
- FAIM (Fas apoptotic inhibitory molecule)
- FKBP14 (FKBP prolyl isomerase 14)
- FLJ42627 (uncharacterized LOC645644)
- FOXG1 (forkhead box G1)
- FPGS (folylpolyglutamate synthase)
- GHR (growth hormone receptor)
- GNAS (GNAS complex locus)
- GNAT1 (G protein subunit alpha transducin 1)
- GRN (granulin precursor)
- GTF2H3 (general transcription factor IIH subunit 3)
- GUCY1B1 (guanylate cyclase 1 soluble subunit beta 1)
- GYG2 (glycogenin 2)
- HDC (histidine decarboxylase)
- HEMK1 (HemK methyltransferase 1, mitochondrial release factors N(5)-glutamine)
- HNF4G (hepatocyte nuclear factor 4 gamma)
- HNRNPA3 (heterogeneous nuclear ribonucleoprotein A3)
- HNRNPL (heterogeneous nuclear ribonucleoprotein L)
- HOMER2 (homer scaffold protein 2)
- HTR3A (5-hydroxytryptamine receptor 3A)
- IFT122 (intraflagellar transport 122)
- IL13RA1 (interleukin 13 receptor subunit alpha 1)
- ITCH (itchy E3 ubiquitin protein ligase)
- ITFG2 (integrin alpha FG-GAP repeat containing 2)
- JPT2 (Jupiter microtubule associated homolog 2)
- KNG1 (kininogen 1)
- MARS1 (methionyl-tRNA synthetase 1)
- NKAPD1 (NKAP domain containing 1)
- NOP14-AS1 (NOP14 antisense RNA 1)
- NOP16 (NOP16 nucleolar protein)
- PAX4 (paired box 4)
- PLCE1 (phospholipase C epsilon 1)
- PLIN3 (perilipin 3)
- PSRC1 (proline and serine rich coiled-coil 1)
- RAP1GAP (RAP1 GTPase activating protein)
- RFX5 (regulatory factor X5)
- RHOV (ras homolog family member V)
- RNASET2 (ribonuclease T2)
- RPA1 (replication protein A1)
- SH3BP5 (SH3 domain binding protein 5)
- SIRT3 (sirtuin 3)
- SOX11 (SRY-box transcription factor 11)
- STIMATE (STIM activating enhancer)
- TBC1D9B (TBC1 domain family member 9B)
- TLCD3A (TLC domain containing 3A)
- UBE2C (ubiquitin conjugating enzyme E2 C)
- UTP14A (UTP14A small subunit processome component)
- ZC3H7B (zinc finger CCCH-type containing 7B)
- ZNF821 (zinc finger protein 821)
- ZNF83 (zinc finger protein 83)

Down-regulated or lower (55):
- MAGEB2 (MAGE family member B2)
- AGRN (agrin)
- ITPKA (inositol-trisphosphate 3-kinase A)
- IFT122 (intraflagellar transport 122)
- ALDH3A1 (aldehyde dehydrogenase 3 family member A1)
- BCAT2 (branched chain amino acid transaminase 2)
- GUCA2B (guanylate cyclase activator 2B)
- ALOX5AP (arachidonate 5-lipoxygenase activating protein)
- NR0B1 (nuclear receptor subfamily 0 group B member 1)
- CCNB1 (cyclin B1)
- DAXX (death domain associated protein)
- MPZL1 (myelin protein zero like 1)
- ITGB5 (integrin subunit beta 5)
- CDKL5 (cyclin dependent kinase like 5)
- GRIN1 (glutamate ionotropic receptor NMDA type subunit 1)
- NENF (neudesin neurotrophic factor)
- MMP1 (matrix metallopeptidase 1)
- EFHD1 (EF-hand domain family member D1)
- ABCG1 (ATP binding cassette subfamily G member 1)
- ALDH3A2 (aldehyde dehydrogenase 3 family member A2)
- EGFR (epidermal growth factor receptor)
- BNC2 (basonuclin zinc finger protein 2)
- PUM2 (pumilio RNA binding family member 2)
- ANO3 (anoctamin 3)
- BRAP (BRCA1 associated protein)
- JAK3 (Janus kinase 3)
- GTF2A1 (general transcription factor IIA subunit 1)
- CCL19 (C-C motif chemokine ligand 19)
- DDR2 (discoidin domain receptor tyrosine kinase 2)
- RAB27A (RAB27A, member RAS oncogene family)
- PTPRC (protein tyrosine phosphatase receptor type C)
- TMEM109 (transmembrane protein 109)
- SULT1E1 (sulfotransferase family 1E member 1)
- MYL9 (myosin light chain 9)
- ASB1 (ankyrin repeat and SOCS box containing 1)
- CREB1 (cAMP responsive element binding protein 1)
- GM2A (ganglioside GM2 activator)
- OR1D2 (olfactory receptor family 1 subfamily D member 2)
- MTA1 (metastasis associated 1)
- ZMIZ1 (zinc finger MIZ-type containing 1)
- ITPK1 (inositol-tetrakisphosphate 1-kinase)
- CDC14B (cell division cycle 14B)
- ABHD5 (abhydrolase domain containing 5, lysophosphatidic acid acyltransferase)
- NPAS1 (neuronal PAS domain protein 1)
- PRUNE1 (prune exopolyphosphatase 1)
- ALDH18A1 (aldehyde dehydrogenase 18 family member A1)
- TCEA2 (transcription elongation factor A2)
- NMT1 (N-myristoyltransferase 1)
- IL16 (interleukin 16)
- IL12A (interleukin 12A)
- TP53BP2 (tumor protein p53 binding protein 2)
- PHAF1 (phagophore assembly factor 1)
- APRT (adenine phosphoribosyltransferase)
- IRF5 (interferon regulatory factor 5)
- BEND5 (BEN domain containing 5)
